Organism: Homo sapiens
Source: Enrichr library LINCS L1000 CRISPR KO Consensus Sigs
Set type: genes differentially expressed after knockdown, knockout, mutation or overexpression of the named gene
Resource: https://maayanlab.cloud/sigcom-lincs/#/Download

Up-regulated or higher (243):
PCGF3, RAD23B, GPC3, SFTPA2, AMDHD2, DPP8, CD163, PLCB3, MGRN1, MYH11, NSD2, TASOR2, ACP6, SLC26A2, PGK1, ST6GALNAC2, PRKDC, PDIA4, FBN1, CDA, MGP, ATP8A1, FABP7, PLCB4, TMEM45A,
KRT1, SFRP1, PBX1, CTSA, CD70, SCGB1A1, COLEC12, APLP2, KIF14, SNRNP25, ANK3, RBM26, MGLL, SNX5, TENT4A, CALML5, DDX21, FMOD, DSC1, MAN2A1, C4BPA, LAPTM4B, KRT10, PCLAF, PEG3,
KLF5, SELENOP, CCP110, FAM3C, DNAJA3, FXYD6, LRPAP1, BTBD3, LAMP5, FCER2, TNFSF4, SFTPB, CDSN, CACNA2D2, NLRP2, PSMB5, CNPY3, DHFR, ZNF589, TPD52, MEX3D, EIF4G1, VPS72, TACC3, NFATC3,
HP, KDM5D, ITPR3, DUSP4, PDZD2, CHCHD3, FOXF1, MTUS1, LRRFIP1, STK25, TRIO, TFF3, CTSE, TSPAN13, TYMS, SLCO2B1, NSFL1C, SFTPC, IL13RA2, TACC1, COL4A2, AGAP1, DDX3Y, HOPX, CCT5,
MARCO, CAMP, MCM2, CBX1, SERPINB5, ABCG1, IRF8, TRIM44, DNAJB6, RASSF2, ABHD3, SYBU, TIMM22, FAR2, CDH5, SRD5A1, RPS4Y1, RPS6KA5, FOXM1, VSIG4, ZNF750, IGF2BP3, CELF1, SCGB1D2, F13A1,
BTNL8, PAX6, GALNT12, WSB1, RHOBTB2, ABCA1, LCE2B, TNNC1, IKZF1, SEC14L1, UGT2B17, FZD6, KIF20A, UBE3C, NBPF10, TUBG1, FLG, HOXB7, SPDL1, RFTN1, IMPA2, VPS35, LYPD3, KRT2, LRIG1,
PRC1, NRN1, SFTPD, PXDN, MIA, CAV1, KRT16, NES, COL4A1, CYP26B1, SMCHD1, GAS7, COL6A1, PKP2, SERPINB3, HOXB6, HPGD, SPINK5, RNASE1, CGA, DENND2A, KIF18B, ALOX15B, ADORA2B, LYVE1,
CCDC86, REV3L, ANO1, AGR2, NKX2-1, USP7, SRSF1, EP300, MAGEA3, PTCH1, NID1, OXA1L, ANXA3, FUS, PODXL, CENPM, LMO3, KRT17, NETO2, ITM2A, C1QA, MSX1, PLCXD1, SPINK2, PCNA,
HOMER2, DSG1, PLPP2, POLR3K, TENT5A, LPCAT1, SCGB2A2, C7, DNMT1, MMP2, ALOX5AP, MAGEA12, CEACAM6, LAP3, NOVA1, DOCK9, ADARB1, VWF, APOD, CTSV, MYBPC1, TNPO1, HAL, BRD4, SLCO4A1,
ADAT1, AMIGO2, MAGEA6, LPL, ITPRID2, DAPK1, LMNB2, LMNB1, SCD5, SUV39H1, PGC, SERPINB2, S100P, RESF1, DMD, HOXB2, HNRNPA3, SLIT2

Down-regulated or lower (240):
DCXR, AGTR1, PCK1, OARD1, TNF, LRP2, UFM1, TACSTD2, KYNU, PRUNE2, STEAP1, DNAJC12, SC5D, GBA3, CDH1, ECM2, R3HDM4, C1GALT1, CAPG, MSMO1, PDCD4, GNG11, GTF3A, HLA-B, EHHADH,
DNAJC15, IFI6, VAMP8, VDR, KRT15, CDH16, TMEM243, IFI44, DMTF1, DEFB1, TFPI2, GALNT3, NOX4, GREM1, KLK3, TM4SF1, CLDN7, MMP7, VCAM1, SLC16A4, SCN3A, DPYS, NPY1R, DOK5, UBE2L6,
PSMB8, STAT1, AGT, DDAH2, CST1, OLFML3, NRXN2, SERINC5, GLYAT, TAP1, SLC7A11, NEBL, EVI2A, MSMB, LTF, IFI27, ITM2C, CLIC1, SAT1, RCN1, CD58, STC1, TM9SF3, DERL2, COL11A1,
ASPN, MLF1, PRKCA, PDZK1, TBC1D9, CDH6, RPF1, CYBA, ELF3, LPAR6, SUGCT, ID4, REG1A, ATP6V1B1, IRF7, MAL, PLAU, UCHL1, IL7R, TAPBP, IFITM1, PLEKHA5, LCN2, FXYD2, B3GNT2,
PRKCI, ADD3, NMRK1, HMGCS1, EIF5A, IFIT1, PRKACB, SULF1, ZFP36L2, AOC1, DIPK1A, SLC48A1, LXN, PDZK1IP1, THBS2, PCCA, YPEL5, AQP3, HAT1, DNAJB9, DAXX, ZBED2, TENT5C, FAM171A1, TUBB2A,
SLC44A4, CXCL12, TKTL1, ATF3, TRIM8, RAP1B, CDKN1A, ALOX5, NT5E, BLNK, CSRP2, KRT19, ASS1, PHF11, PRRG1, DYRK3, KL, RFNG, ORC4, INHBA, FCER1A, FHL1, RGS10, CFB, RTP4,
LMCD1, CEMIP, ARPP19, SLC12A1, HERC6, HSPA1A, SUPV3L1, PPP2R3C, G0S2, RCBTB2, GMPR, MAOA, IFITM2, RGS4, AHSP, PCLO, IRF9, PPP1R3C, RBP4, MCUR1, PCP4, LYRM1, SERPINI1, ALDH8A1, WASHC3,
TNFRSF11B, PLPPR1, NFKBIE, HOXD3, ISG20, PLAAT4, AOX1, KCNJ16, CSTA, CAPN1, ARG2, CSGALNACT1, ABAT, SLC4A4, GLUD1, PSMB9, PAH, ARMCX2, ESD, OGA, CRYBG1, RGCC, ISG15, TNFAIP3, DPEP1,
VCAN, DCN, HLA-F, BBOX1, TXNDC9, ZFAND1, EPCAM, FZD1, DNAJB4, GRB14, FKBP11, HEBP1, CHST15, BAMBI, PLCL1, CTBP2, SIGIRR, NEU1, SIRT5, BPHL, AEBP1, FAM111A, SH3TC1, DDX10, ARMCX1,
AKR1C3, ABHD4, SST, ALDOB, PYCARD, DNAJC6, ADIRF, CTSO, ZMYM2, CHAC1, KRT13, PLSCR1, MME, CYP1B1, CLDN10

Gene set: PDCD1LG2
